Gene list: LJP007 PC3 24H-OTSSP167-1.11
Species: Homo sapiens
Database: Enrichr library LINCS L1000 Chem Pert
Set type: genes differentially expressed after treatment with a drug or compound
Resource: https://clue.io/

Up-regulated or higher (123):
- ADA2 (adenosine deaminase 2)
- ADCY1 (adenylate cyclase 1)
- ADD3 (adducin 3)
- ADH1B (alcohol dehydrogenase 1B (class I), beta polypeptide)
- AHCY (adenosylhomocysteinase)
- AKR1C1 (aldo-keto reductase family 1 member C1)
- AKR1C2 (aldo-keto reductase family 1 member C2)
- AKR1C3 (aldo-keto reductase family 1 member C3)
- AMFR (autocrine motility factor receptor)
- AOX1 (aldehyde oxidase 1)
- AQP1 (aquaporin 1 (Colton blood group))
- BAG2 (BAG cochaperone 2)
- BLNK (B cell linker)
- C1R (complement C1r)
- C6orf62 (chromosome 6 open reading frame 62)
- CADM1 (cell adhesion molecule 1)
- CALD1 (caldesmon 1)
- CAV1 (caveolin 1)
- CAV2 (caveolin 2)
- CCN1 (cellular communication network factor 1)
- CCT2 (chaperonin containing TCP1 subunit 2)
- CD46 (CD46 molecule)
- CETN2 (centrin 2)
- CFI (complement factor I)
- CLU (clusterin)
- COBLL1 (cordon-bleu WH2 repeat protein like 1)
- COL11A1 (collagen type XI alpha 1 chain)
- CPD (carboxypeptidase D)
- CPVL (carboxypeptidase vitellogenic like)
- CTSB (cathepsin B)
- CTSO (cathepsin O)
- CYBRD1 (cytochrome b reductase 1)
- DCTD (dCMP deaminase)
- DNAJC6 (DnaJ heat shock protein family (Hsp40) member C6)
- E2F2 (E2F transcription factor 2)
- ENO1 (enolase 1)
- ENPP2 (ectonucleotide pyrophosphatase/phosphodiesterase 2)
- EZR (ezrin)
- FASN (fatty acid synthase)
- FBLN1 (fibulin 1)
- FGFR3 (fibroblast growth factor receptor 3)
- FHL1 (four and a half LIM domains 1)
- FOLR1 (folate receptor alpha)
- GADD45B (growth arrest and DNA damage inducible beta)
- GATM (glycine amidinotransferase)
- GLUD2 (glutamate dehydrogenase 2)
- GNS (glucosamine (N-acetyl)-6-sulfatase)
- GPNMB (glycoprotein nmb)
- HADHA (hydroxyacyl-CoA dehydrogenase trifunctional multienzyme complex subunit alpha)
- HERPUD1 (homocysteine inducible ER protein with ubiquitin like domain 1)
- HK1 (hexokinase 1)
- HSP90B1 (heat shock protein 90 beta family member 1)
- HSPD1 (heat shock protein family D (Hsp60) member 1)
- ID1 (inhibitor of DNA binding 1)
- ID3 (inhibitor of DNA binding 3)
- IL6ST (interleukin 6 cytokine family signal transducer)
- KLF9 (KLF transcription factor 9)
- KLHL21 (kelch like family member 21)
- LAGE3 (L antigen family member 3)
- LAPTM4B (lysosomal protein transmembrane 4 beta)
- LOX (lysyl oxidase)
- LYPLA1 (lysophospholipase 1)
- MAN1A1 (mannosidase alpha class 1A member 1)
- MAOA (monoamine oxidase A)
- MAP1B (microtubule associated protein 1B)
- MDFIC (MyoD family inhibitor domain containing)
- MEIS1 (Meis homeobox 1)
- MT1E (metallothionein 1E)
- MT1F (metallothionein 1F)
- MXRA7 (matrix remodeling associated 7)
- NTS (neurotensin)
- NUCB1 (nucleobindin 1)
- OAT (ornithine aminotransferase)
- OLFM4 (olfactomedin 4)
- OSMR (oncostatin M receptor)
- P4HB (prolyl 4-hydroxylase subunit beta)
- PDCD4 (programmed cell death 4)
- PECR (peroxisomal trans-2-enoyl-CoA reductase)
- PERP (p53 apoptosis effector related to PMP22)
- PLA2G2A (phospholipase A2 group IIA)
- PLD3 (phospholipase D family member 3)
- PLOD2 (procollagen-lysine,2-oxoglutarate 5-dioxygenase 2)
- PLXNB2 (plexin B2)
- PPT1 (palmitoyl-protein thioesterase 1)
- PRKAR2B (protein kinase cAMP-dependent type II regulatory subunit beta)
- PSAP (prosaposin)
- RBL2 (RB transcriptional corepressor like 2)
- REG1A (regenerating family member 1 alpha)
- REG1B (regenerating family member 1 beta)
- RGS5 (regulator of G protein signaling 5)
- RSRP1 (arginine and serine rich protein 1)
- RUBCNL (rubicon like autophagy enhancer)
- SCARB2 (scavenger receptor class B member 2)
- SDC2 (syndecan 2)
- SDF4 (stromal cell derived factor 4)
- SEL1L3 (SEL1L family member 3)
- SELENBP1 (selenium binding protein 1)
- SELENOP (selenoprotein P)
- SEPTIN2 (septin 2)
- SERPINA5 (serpin family A member 5)
- SERPINE1 (serpin family E member 1)
- SERPINF1 (serpin family F member 1)
- SERPING1 (serpin family G member 1)
- SKAP2 (src kinase associated phosphoprotein 2)
- SLC3A1 (solute carrier family 3 member 1)
- SRSF1 (serine and arginine rich splicing factor 1)
- SSPN (sarcospan)
- STC1 (stanniocalcin 1)
- SVIL (supervillin)
- SYBU (syntabulin)
- SYNE2 (spectrin repeat containing nuclear envelope protein 2)
- TBC1D9 (TBC1 domain family member 9)
- TCF4 (transcription factor 4)
- TMBIM6 (transmembrane BAX inhibitor motif containing 6)
- TMEM14B (transmembrane protein 14B)
- TNFSF10 (TNF superfamily member 10)
- TPM4 (tropomyosin 4)
- TWF1 (twinfilin actin binding protein 1)
- TWIST1 (twist family bHLH transcription factor 1)
- TXNIP (thioredoxin interacting protein)
- VAMP3 (vesicle associated membrane protein 3)
- VDAC1 (voltage dependent anion channel 1)
- YWHAZ (tyrosine 3-monooxygenase/tryptophan 5-monooxygenase activation protein zeta)

Down-regulated or lower (82):
- ABCF3 (ATP binding cassette subfamily F member 3)
- ACBD3 (acyl-CoA binding domain containing 3)
- ADO (2-aminoethanethiol dioxygenase)
- ATP1B1 (ATPase Na+/K+ transporting subunit beta 1)
- BAG3 (BAG cochaperone 3)
- BASP1 (brain abundant membrane attached signal protein 1)
- BEX3 (brain expressed X-linked 3)
- CALML3 (calmodulin like 3)
- CCNB2 (cyclin B2)
- CD36 (CD36 molecule (CD36 blood group))
- CD55 (CD55 molecule (Cromer blood group))
- CDC20 (cell division cycle 20)
- CDC25B (cell division cycle 25B)
- CEACAM5 (CEA cell adhesion molecule 5)
- DNAJB1 (DnaJ heat shock protein family (Hsp40) member B1)
- DNAJC7 (DnaJ heat shock protein family (Hsp40) member C7)
- DUSP4 (dual specificity phosphatase 4)
- DUSP6 (dual specificity phosphatase 6)
- ELF5 (E74 like ETS transcription factor 5)
- FHL2 (four and a half LIM domains 2)
- GABRP (gamma-aminobutyric acid type A receptor subunit pi)
- GDF15 (growth differentiation factor 15)
- GLRX (glutaredoxin)
- GPATCH8 (G-patch domain containing 8)
- GSPT2 (G1 to S phase transition 2)
- GTPBP8 (GTP binding protein 8)
- H2AC6 (H2A clustered histone 6)
- HEY1 (hes related family bHLH transcription factor with YRPW motif 1)
- HSPA1A (heat shock protein family A (Hsp70) member 1A)
- HSPA8 (heat shock protein family A (Hsp70) member 8)
- HSPH1 (heat shock protein family H (Hsp110) member 1)
- IER3 (immediate early response 3)
- ISG20 (interferon stimulated exonuclease gene 20)
- KLK10 (kallikrein related peptidase 10)
- KRT14 (keratin 14)
- KRT15 (keratin 15)
- KRT23 (keratin 23)
- KRT6B (keratin 6B)
- LMNB1 (lamin B1)
- LTF (lactotransferrin)
- MALL (mal, T cell differentiation protein like)
- MAP4K4 (mitogen-activated protein kinase kinase kinase kinase 4)
- MARCKSL1 (MARCKS like 1)
- MRPL17 (mitochondrial ribosomal protein L17)
- MRPS2 (mitochondrial ribosomal protein S2)
- MUC5B (mucin 5B, oligomeric mucus/gel-forming)
- MYBPC1 (myosin binding protein C1)
- NUP62 (nucleoporin 62)
- PHLDA2 (pleckstrin homology like domain family A member 2)
- PIK3C2B (phosphatidylinositol-4-phosphate 3-kinase catalytic subunit type 2 beta)
- PLIN2 (perilipin 2)
- PNP (purine nucleoside phosphorylase)
- POLE2 (DNA polymerase epsilon 2, accessory subunit)
- PPARG (peroxisome proliferator activated receptor gamma)
- PRRC2C (proline rich coiled-coil 2C)
- PUF60 (poly(U) binding splicing factor 60)
- RAE1 (ribonucleic acid export 1)
- RDH11 (retinol dehydrogenase 11)
- RGS2 (regulator of G protein signaling 2)
- RNMT (RNA guanine-7 methyltransferase)
- S100A12 (S100 calcium binding protein A12)
- S100A7 (S100 calcium binding protein A7)
- S100A9 (S100 calcium binding protein A9)
- SFN (stratifin)
- SLC16A3 (solute carrier family 16 member 3)
- SLC7A11 (solute carrier family 7 member 11)
- SLCO4A1 (solute carrier organic anion transporter family member 4A1)
- SOX4 (SRY-box transcription factor 4)
- SPINK5 (serine peptidase inhibitor Kazal type 5)
- SPRR1A (small proline rich protein 1A)
- TACSTD2 (tumor associated calcium signal transducer 2)
- TBC1D8 (TBC1 domain family member 8)
- TCN1 (transcobalamin 1)
- TFF3 (trefoil factor 3)
- TIMM9 (translocase of inner mitochondrial membrane 9)
- TM4SF1 (transmembrane 4 L six family member 1)
- TMEM45A (transmembrane protein 45A)
- TRAPPC3 (trafficking protein particle complex subunit 3)
- U2AF1 (U2 small nuclear RNA auxiliary factor 1)
- UBE2C (ubiquitin conjugating enzyme E2 C)
- VGLL4 (vestigial like family member 4)
- ZMYM2 (zinc finger MYM-type containing 2)
